Organism: Homo sapiens
Source: Harmonizome dataset Tahoe Therapeutics Tahoe 100M Perturbation Atlas
Set type: drug perturbation
Association: gene-drug perturbation associations by differential expression of gene following drug perturbation
Measurement: gene expression by RNA-seq

Increased expression (100):
MT2A, TMSB4X, DST, HLA-B, LOC112694756, ERRFI1, BCAR3, EEF2, GPRC5A, MYH9, PLEC, MACF1, MT1X, HNRNPA2B1, CAPRIN2, DDX41, MT1E, WWTR1, HLA-C, TMSB10, EZR, PTP4A2, NONO, DYNC1H1, SRRM2,
STAT1, TNIP1, SLC4A7, ACTG1, CEP250, HNRNPU, JUN, SERPINE1, VCL, SPTAN1, ITPR3, FTH1, ANGPTL4, SDC4, NUMA1, UBC, PLEKHA4, UBR4, RPL37, ACTN1, RPL3, HSPA8, ENO1, IFIT3, ADAR,
NIBAN2, ITGB1, YBX1, LDHA, RNF213, PRRC2A, SPAG9, SMAD3, BHLHE40, PLAU, HNRNPA1, HIVEP3, PRRC2C, SUPT6H, YWHAG, PTTG1IP, TPM4, CNBP, ARHGAP5, EIF4H, HPCAL1, PGK1, H1-0, PRELID2, SON,
HSP90AB1, COL6A3, SET, AHNAK2, TPM3, CAP1, UBA1, APLP2, HSPA9, B2M, CFLAR, APP, DNTTIP1, F2R, MKI67, SLK, NT5E, STX1A, EEF1A1, HLA-E, TNRC18, YEATS2, SQSTM1, NPAS2, EEF1G

Decreased expression (100):
- GAPDH (glyceraldehyde-3-phosphate dehydrogenase)
- DLG1 (discs large MAGUK scaffold protein 1)
- TP63 (tumor protein p63)
- IMMP2L (inner mitochondrial membrane peptidase subunit 2)
- CD44 (CD44 molecule (IN blood group))
- EHBP1 (EH domain binding protein 1)
- VIM (vimentin)
- SEMA3C (semaphorin 3C)
- SRGAP1 (SLIT-ROBO Rho GTPase activating protein 1)
- SCD (stearoyl-CoA desaturase)
- HMGA1 (high mobility group AT-hook 1)
- PABPC1 (poly(A) binding protein cytoplasmic 1)
- CFAP299 (cilia and flagella associated protein 299)
- HSP90AA1 (heat shock protein 90 alpha family class A member 1)
- TANC2 (tetratricopeptide repeat, ankyrin repeat and coiled-coil containing 2)
- CADM2 (cell adhesion molecule 2)
- ZDHHC14 (zDHHC palmitoyltransferase 14)
- ZFP36L1 (ZFP36 like 1 zinc finger CCCH-type)
- TSC22D1 (TSC22 domain family member 1)
- TNS3 (tensin 3)
- SEMA3A (semaphorin 3A)
- SRGN (serglycin)
- GBE1 (1,4-alpha-glucan branching enzyme 1)
- RASSF8 (Ras association domain family member 8)
- RPS23 (ribosomal protein S23)
- RPS8 (ribosomal protein S8)
- NFAT5 (nuclear factor of activated T cells 5)
- HSPA5 (heat shock protein family A (Hsp70) member 5)
- SP100 (SP100 nuclear body protein)
- EFNA5 (ephrin A5)
- COL5A2 (collagen type V alpha 2 chain)
- EPHA4 (EPH receptor A4)
- SLC38A2 (solute carrier family 38 member 2)
- DDX60L (DExD/H-box 60 like)
- MAP4 (microtubule associated protein 4)
- SMURF2 (SMAD specific E3 ubiquitin protein ligase 2)
- HSPD1 (heat shock protein family D (Hsp60) member 1)
- ARID4B (AT-rich interaction domain 4B)
- RAB7A (RAB7A, member RAS oncogene family)
- WSB1 (WD repeat and SOCS box containing 1)
- TMEM123 (transmembrane protein 123)
- LRRC49 (leucine rich repeat containing 49)
- FNDC3B (fibronectin type III domain containing 3B)
- SBF2 (SET binding factor 2)
- ANKIB1 (ankyrin repeat and IBR domain containing 1)
- CMSS1 (cms1 ribosomal small subunit homolog)
- ZCCHC7 (zinc finger CCHC-type containing 7)
- BIRC6 (baculoviral IAP repeat containing 6)
- CNOT2 (CCR4-NOT transcription complex subunit 2)
- TAS2R14 (taste 2 receptor member 14)
- ERO1A (endoplasmic reticulum oxidoreductase 1 alpha)
- FAF1 (Fas associated factor 1)
- SMCHD1 (structural maintenance of chromosomes flexible hinge domain containing 1)
- HERC4 (HECT and RLD domain containing E3 ubiquitin protein ligase 4)
- RPL32 (ribosomal protein L32)
- MKLN1 (muskelin 1)
- DOCK11 (dedicator of cytokinesis 11)
- WASF2 (WASP family member 2)
- UBE3C (ubiquitin protein ligase E3C)
- RBM25 (RNA binding motif protein 25)
- DENND1A (DENN domain containing 1A)
- LRPPRC (leucine rich pentatricopeptide repeat containing)
- ACACA (acetyl-CoA carboxylase alpha)
- STXBP5 (syntaxin binding protein 5)
- RPL5 (ribosomal protein L5)
- RPS29 (ribosomal protein S29)
- CCNL1 (cyclin L1)
- MYOF (myoferlin)
- PTK2 (protein tyrosine kinase 2)
- NF1 (neurofibromin 1)
- DPYD (dihydropyrimidine dehydrogenase)
- ZMYND8 (zinc finger MYND-type containing 8)
- DNAH14 (dynein axonemal heavy chain 14)
- LOC102724023 (glutamine amidotransferase class 1 domain containing 3B)
- HMGB1 (high mobility group box 1)
- ZMYM2 (zinc finger MYM-type containing 2)
- BRWD1 (bromodomain and WD repeat domain containing 1)
- TAPBP (TAP binding protein)
- RPS15 (ribosomal protein S15)
- RPL8 (ribosomal protein L8)
- GSK3B (glycogen synthase kinase 3 beta)
- GNAS (GNAS complex locus)
- ATRX (ATRX chromatin remodeler)
- RPS6 (ribosomal protein S6)
- RGS5 (regulator of G protein signaling 5)
- PNPT1 (polyribonucleotide nucleotidyltransferase 1)
- BABAM2 (BRISC and BRCA1 A complex member 2)
- CSMD3 (CUB and Sushi multiple domains 3)
- ZNF292 (zinc finger protein 292)
- TP53 (tumor protein p53)
- PGAP1 (post-GPI attachment to proteins inositol deacylase 1)
- ANKRD28 (ankyrin repeat domain 28)
- INTS6 (integrator complex subunit 6)
- IFIT2 (interferon induced protein with tetratricopeptide repeats 2)
- PRKRIP1 (PRKR interacting protein 1)
- ANKHD1 (ankyrin repeat and KH domain containing 1)
- RPL12 (ribosomal protein L12)
- SPDYA (speedy/RINGO cell cycle regulator family member A)
- USP34 (ubiquitin specific peptidase 34)
- SLC39A10 (solute carrier family 39 member 10)

Gene list: Riluzole hydrochloride_MIA PaCa-2
Riluzole hydrochloride perturbation in MIA PaCa-2 cell line (Tahoe Therapeutics)
